Set: NFKBIE
Species: Homo sapiens
Database: Harmonizome dataset LINCS L1000 CMAP CRISPR Knockout Consensus Signatures
Description: nuclear factor of kappa light polypeptide gene enhancer in B-cells inhibitor, epsilon. The protein encoded by this gene binds to components of NF-kappa-B, trapping the complex in the cytoplasm and preventing it from activating genes in the nucleus. Phosphorylation of the encoded protein targets it for destruction by the ubiquitin pathway, which activates NF-kappa-B by making it available to translocate to the nucleus. [provided by RefSeq, Sep 2011] (NCBI Entrez Gene Database, 4794)
Link: https://ncbi.nlm.nih.gov/gene/4794
Set type: gene perturbation
Association: gene-gene associations by differential expression of gene A following perturbation of gene B
Measurement: gene expression by L1000 assay

Increased expression (249):
LTF, ALCAM, MT1X, ISG20, LGALS3BP, ABLIM1, CA12, MT1G, KLK10, MT1E, GPX2, MT1HL1, TCN1, S100A8, S100A7, ZFP36L2, LCN2, IKBKE, EIF5A, RGS10, SFN, TRIM29, TRIM22, C3, PI3,
TIMM9, TACSTD2, GABRP, RCAN1, IL32, RNASET2, UBE2L6, S100A9, KRT5, FXYD3, AOC1, TARP, MSMB, GSTP1, HSPH1, LXN, SERPINB5, LBH, CD38, MYBPC1, KRT14, TP53I3, SPR, KRT6A, RHCG,
PDZK1IP1, MT1H, TNIP1, MT1F, GPRC5A, SERPINA1, FERMT1, MUC5AC, ELF3, MMP7, IER3, SDC1, ZNF185, CAPG, H2BC5, CDH1, CSGALNACT1, CRYBG1, AREG, CHST15, TFF3, TBC1D4, RELB, IGFBP6, CXCL12,
PEBP1, TBXA2R, TNFAIP3, ASCL1, SPRR2B, SPRR1A, STAT1, BAMBI, LAMC2, MT2A, IFI27, TFF1, WASHC4, RRAS2, IGFBP4, CDKN1A, IFIH1, KRT6B, CEACAM5, ZDHHC6, PODXL, OAS2, FABP5, GDF15, IMPDH2,
RARRES1, CTSB, HERC6, SPRR1B, LY6D, CEMIP, PLAAT4, GPX1, SPRR3, CXCR4, MYB, SMAGP, OPN3, RBM47, MBOAT2, WWC1, MYO1C, KRT15, OXA1L, GPD1L, EFEMP1, C1S, TSLIG3A, TFCP2L1, MME,
TRIM16, BRCA1, MALL, RGS4, OAS1, SLPI, ACTA2, PARP12, LGALS9, SLC6A14, PAN2, P2RX5, ADD3, NT5E, ASXL2, DDX10, FAM171A1, TESC, KLK11, ACP5, TP63, SP100, CRNN, MSLN, GCNT3,
IFIT3, ROBO1, DEFB4A, LY96, CAPN3, SAMD9, IFI6, PTDSS1, IRF1, CD74, SLC4A4, BIN1, GM2A, VWA8, ALOX15B, DPEP1, CNOT4, MAL, IFI35, YIPF1, TNFSF10, SMS, HOXA5, SP110, TSPAN14,
CSTA, CNTN1, GFPT2, LIF, LAMP3, IFIT1, EPS8L2, ALDH3A1, SCEL, CRABP1, MUC5B, CLTB, MKRN1, DENND2D, S100A12, CLDN8, GJB3, NBL1, HSPA1A, DSG3, ALDH1A3, TNFRSF10B, SH3YL1, IFIT5, SLC18A1,
TNFSF13, R3HDM1, FBP1, CXCL5, ST14, KLK13, SLC22A5, LRIG1, ZC3H12A, CAPN1, CTSS, SLC15A2, NQO1, PLAUR, RRAGD, PIM1, MX1, SYNGR2, ATP6V1H, CLDN10, IFI30, MDFIC, PPP1R13L, SERPINB4, ALDH3B1,
BTG2, OPTN, PLEK2, PIK3IP1, TGFA, AFF1, LRRC8D, PCYOX1L, H1-0, MTIF2, EFCAB14, SLC5A6, FXYD5, TNNC1, LYPD3, OLFML3, VGLL4, TST, RND3, NEBL, RTCA, NPHS2, ARFIP2, ENTPD4

Decreased expression (250):
SSBP2, MAP7, SELENOP, ID4, SDC2, REEP1, CHKB, HACD3, RPS6KA5, CD99, PLA2G2A, NID1, ATXN1, CDCA4, SPRY1, RHOBTB3, TAF9B, GNAS, TSPAN13, APOA1, GUCY1B1, PRKCB, ITM2A, COL6A2, CCND2,
PEG3, GNA11, SST, RCAN2, IL13RA2, PPARG, DCLK1, PCK1, PTGS2, KIF20A, BCHE, DENND1B, CLEC2B, PRDX2, METRN, STAT3, CALD1, TGFBR3, TMEM230, GSTA1, ARHGEF40, DCHS1, TENT5A, APOB, KIF5B,
ADGRG6, CHN2, PRUNE2, TSPAN12, NELFE, SLIT2, FLNA, NQO2, SPON1, PEG10, SYCP2, TFPI2, GNG11, NRN1, MECOM, NKX2-2, RAB32, MMP1, FABP1, TIMP3, POLR2D, CPE, SEPTIN10, EPB41L3, NUSAP1,
MEN1, DMAC2L, SI, SNX10, HMGN5, REG3A, APOC3, NDUFB6, COLEC12, TMED7, SLC26A2, QKI, FST, DYNLL1, COL4A5, AGR2, G0S2, PLCB1, KDM3A, DEGS1, PGAM1, GUSBP3, CBX6, CD40, GPC3,
GPR37, UGT2B17, ARHGAP29, ADIPOQ, APOA2, CPVL, YWHAB, TFPI, CAV1, ENSA, RGS5, INPP5A, NVL, H2AZ2, SYNGR3, MAN2A1, RNF5, TMEM14B, DSTN, LYRM2, RNASE1, SKIC2, ITGA7, PTPN13, KANK2,
ENPP1, PCSK1, ADH1B, FN1, FRZB, SDC3, GARS1, SNX7, RTN1, PHACTR2, UTRN, SLC24A3, KCND3, MAP3K7CL, CNPY3, ATP5ME, TRIB3, EMX2, TMBIM4, FNBP1, NDUFS4, RAD21, MMP10, CNIH4, CPD,
SPINK2, DAPK1, GATA2, THBS4, TRAM1, CPB1, CRIP2, PDIA3, MCUR1, TMEM47, MTA1, ST3GAL1, SOWAHC, PDGFC, SERPINB8, PLCB3, KLC1, BPHL, ID2, TPM4, F2R, QPRT, TDP2, CREB1, AGAP1,
SERPIND1, CP, CLCA1, TMEM267, KLHDC3, HSPA2, FAM13B, OSER1, GCG, FAM8A1, DEK, EEF1E1, CLU, ST6GALNAC5, CLN5, COL15A1, PMF1, KLHL23, LGR4, WT1, MMP2, FABP4, FAM13A, CLSTN2, LAMA4,
FERMT2, MMP3, ENPP4, CDKN2C, FKBP11, SLC25A6, SRF, DDX39A, HIVEP1, FEZ1, FASN, STAG2, SNRPB, ADAMTS3, TOX3, TSPAN6, USP34, ILF2, MYLIP, TTR, MEA1, CCNG2, ENPP2, BAD, STK10,
SEC23A, TCTA, NEK7, TACC1, MECP2, NLGN4X, ACTB, NELL2, H2AZ1, STON1, S100B, IFT74, RBPMS, IL6R, PJA2, TLE2, RBM3, CAPZB, SGCB, PLPP3, SLC27A3, BLTP3B, BRD2, CXADR, ZNF207
